Perturbed factor: Dnmt1 (DataSet_11_196)
Species: Mus musculus
Database: KnockTF
Method: differential expression after knockdown or knockout of a transcription factor or cofactor; direction is not given

Most changed genes, in the source's order (200):
Tuba3a, Or7c70, Tex19.1, Rhox2c, Rpl39l, Tuba3b, Mc3r, Slx, Krt8, Krt18, Gm16430, Klrk1, Ifna11, Spata4, Rhox5, Xlr, Slc36a2, Tex101, Vmn2r107, Cyp7b1, Mst1, 3830403N18Rik, Palmd, Rhox2h, Rhox2e,
Slc28a2, Prmt8, Xlr4b, Ica1l, Gtsf1, A1cf, Spata22, Myl10, 4930447A16Rik, Thy1, Pygl, Clvs1, Xlr3b, Or9q2, Or6k4, Gm2012, Tmigd1, Gm5168, Treml1, Pnma5, Rhox4g, Or4c120, Gpat2, Rhox4a, Defb39,
Zar1l, Hsbp1l1, Casp1, Or4c116, Rgs5, Pira11, C1qtnf5, Stc2, Mep1b, Mrap, Xlr4a, Or4s2b, Klra1, Trf, Wnt10a, Gm5860, Pkd1l2, Ptpn20, Or5b112, Nkx2-9, Serpinb6b, A530016L24Rik, Ctsk, Nxf3, Arhgap9,
Amhr2, Ahsg, Lmx1a, Dpt, Ucn, Sncg, 9230102K24Rik, Asb15, Tnfrsf26, Pira7, B3gnt6, Cyp2c68, Wt1, Or4c10, Slfnlnc, Cyp3a16, Cox7b2, Gm10845, Tas2r113, Syce1, Ndp, Gpr84, Lrrc23, Rhox9, Aldob,
Or2ag1b, Trap1a, Fkbp6, Or12k8, Gm10487, Luzp4, Ca6, Gm9, Tsx, Mbl2, Rhox6, Stag3, Cd300lf, Ddi1, Fmr1nb, Krt20, Ltb4r1, Smtnl1, Icam2, Bnc1, 9130209A04Rik, Coxfa4l2, Kcnj12, Slc25a31, Fscn2,
Cxcl5, Slc6a18, Upk3b, Or13a22, Slc13a4, Bmp15, Zbtb32, Dock2, Magea1, Fgf20, Slc29a4, Akr1c12, Tcf21, Foxa1, Clstn3, Mmp13, Naa15, Eya2, Kap, Bfsp1, Akr1c13, Gdf5, Clec10a, Zfp474, Kmo,
Pgbd5, Angpt2, Dhrs3, Tnmd, 1700034E13Rik, Gdf15, Or2h2c, Or2f1b, Ccnb1ip1, Zfp112, AI467606, Vmn2r13, Snhg9, Gjb3, Cdh3, Myom1, Piwil2, Soat2, Uox, Ptprv, Gimap8, Tspan11, Got1l1, Sostdc1, Tbxa2r,
Slitrk1, Cygb, Clec2f, Cox6a2, Gpx3, Tspan8, Cpz, Lyz3, Dpep3, Aldh1l1, Atcay, Igfbp6, Magea8, Gm5935, Or2ak7, Slc25a45, Prr18, 4930563F08Rik, Fut4-ps1, Slfn3, Or5m12, Or14a260, Slc22a14, Hsd17b1, Krtap4-27
